VCPIP1
Homo sapiens, Harmonizome dataset CM4AI KOLF21J CRISPRi Gene Perturbation Atlas

valosin containing protein (p97)/p47 complex interacting protein 1.  (NCBI Entrez Gene Database, 80124)

Set type: gene perturbation
Association: gene-gene perturbation associations by differential expression of gene A following perturbation of gene B
Measurement: gene expression by RNA-seq

Increased expression (237):
PLCXD3, FCGBP, PERM1, MSC, ASB10, RSPO1, SCNN1G, PBOV1, GPR22, FLI1, GFI1, RASA4B, NOD2, UGT1A8, FPR3, ZNF98, SLC22A16, SYCP2, GPR75, MS4A4E, SACK1A, DUXB, SPINK4, DNASE1L2, UBA7,
CRX, YIPF7, HIC1, IL18R1, EPHB3, NR4A3, TLDC2, SMCO3, R3HDML, SPINT4, NEUROD4, ATP1A4, HLA-DPA1, PRDM12, RLN1, DLX4, PHYHIPL, ANKK1, OC90, LGI1, OR5V1, CRYGN, B3GNT8, ATOH1, PSTPIP1,
TMEM229A, CIMAP1A, MEIOSIN, CHCT1, SPACDR, KASH5, RTL9, FAM237B, EPOP, CCN3, GBP4, ZNF728, ACP4, SMIM43, H3-7, TEX53, WASH8P, IRF2-DT, SPMIP8, SAXO4, NOTCH2NLB, NHERF4, SPAAR, GREP1, C20orf204,
AANAT, PNLIPRP2, TATDN3, CCR3, GDF10, IDO2, CD48, IRF8, RHOXF2, KLHL31, OASL, ACOT4, SBSN, C9, IL1R2, SRGN, TMPRSS7, TMPRSS5, TMPRSS4, PROZ, SERPINA1, GATA4, HNF1A, PMP22, ARMC12,
COX7A1, DCAF12L2, OPRK1, LCNL1, HLA-DQA1, SPATA9, EHF, RSPH10B2, KCNS1, ILDR2, GLOD5, OR56A3, RNF112, LRRC32, VSTM1, MBOAT4, DUSP26, LRRC43, ANKRD61, PTPN20, BRDT, RAD21L1, IGF2, KLF2, DRD5,
EGR2, COL6A5, HCLS1, RASGRP3, BCO1, RRH, IL1A, SCARF1, PPP1R14C, TBXA2R, GOLGA6A, GOLGA6C, OAZ3, FAM177B, SLC11A1, HUS1B, ZFP92, ALDH3B1, COX6A2, IMMP2L, POU5F2, CYP2D6, GLT6D1, CEACAM21, TRPM1,
SERPINB8, FOXS1, TAS2R43, KCNH3, BIN2, TMEM171, NT5DC4, SLC17A3, RGPD5, TMEM255A, TGM1, TGM4, SLITRK1, CMPK2, LANCL3, NXNL1, MEIS2, TBC1D28, DAW1, ZMYND10, LY96, TBPL2, PMP2, PTGDS, CD27,
RGS4, ALOX15B, KIF12, PLGLB1, MOS, ADIRF, UQCRB, RNF13, PLAC8L1, SULT4A1, SLC27A1, TRPC5, INTS15, ZNF670, FBLN7, HSP90B1, APLP2, MOCOS, NBEAL2, HCN3, CD36, LOXHD1, SMARCB1, LRRTM2, RWDD4,
PTPN22, RNASEL, PARP10, TPI1, MEN1, WWC3, PEG10, HACE1, ZKSCAN7, UQCC3, KRT18, LIN54, AP3B1, SUN2, ANGPT1, SPAG16, MYRIP, CDK7, COQ8B, SCAMP1, CCNC, PPAN, ZNF774, ENTREP1, PTPRN2,
RBKS, CIRSR, KIAA0825, SKIC2, ZC3H7A, CSNK2A2, NXF1, RPS24, DNAJC14, ECSCR, PDK1, SEC14L5

Decreased expression (110):
TRPV6, SOX11, HES4, WNT3A, SLC22A9, ZNF804B, ELMOD1, SOST, CCR10, TMPRSS11E, TRPM2, NOXO1, PRSS51, BMP8B, NFAM1, RAPSN, C19orf38, SLC23A3, RGPD2, PARP14, GPR20, MFAP4, LGR5, HEPHL1, GRIN2C,
PGBD4, VCX, AKAP3, HHIP, LRRC26, SMTNL1, STYXL2, CCDC183, CDH10, SEMA4F, FCRLB, GGTA1, LDLRAD2, ADAP1, GPRASP3, UTP23, ZAN, CCDC170, ADGRB1, WIPF3, CLTRN, JHY, CYP39A1, GPN1, MROH7,
TSGA10IP, ADAP2, BCDIN3D, HECA, IMPA2, LDLRAD3, ZC3H11A, ZC3H8, ABHD5, TRAPPC2, CRTAC1, UNC5CL, PLP1, SDC4, CDC25A, B3GALT6, NKAIN4, TTYH3, DEF8, HS3ST3A1, GJC1, WWP2, MINK1, GABBR1, ID2,
CUTA, OXTR, IL17C, TMC6, CEP350, MAFK, NUP153, ZYG11B, ZNF296, ZNF879, VPS4A, H4C2, ACP3, RPP30, INO80D, RNF215, OAT, CNTD1, RPP40, TMEM182, MIGA2, GMPPB, CPSF4, HBS1L, VIL1,
MEMO1, ESYT3, EXO1, VAT1L, PAPOLG, YME1L1, KLHL27, THG1L, KMT2E, ATPAF2
